Organism: Homo sapiens
Source: Harmonizome dataset LINCS L1000 CMAP CRISPR Knockout Consensus Signatures
Set type: gene perturbation
Association: gene-gene associations by differential expression of gene A following perturbation of gene B
Measurement: gene expression by L1000 assay

Increased expression (250):
GNAS, RTN2, HSPA1A, HSPB8, DES, NEFM, ACSL1, TGM2, TENT5A, GOLGA8H, THBS4, ARID4B, STK10, MBL2, RFTN1, TAC1, APOD, IGF2BP3, PENK, HSPA2, CALCA, DST, TUBB2B, DYNLL1, SLIT2,
MEOX2, PHACTR2, PCP4, CAPN6, LRIG1, SCG5, QSOX1, RNASE1, HLX, MFAP5, GATM, AKAP13, FABP4, TRIO, ADGRL3, UCHL1, CTSG, RNPS1, CEACAM6, GSTA1, FGG, MFAP4, STX4, FAM117A, C4BPA,
TGFBI, ADH1B, LAMA2, SNAP25, AKR1C2, REV3L, SASH1, TTN, FHL1, TARP, TMEM131L, EPB41L3, NIT1, IL6, SFTPB, PGC, AGT, JMJD6, TNFRSF21, TCN1, BEX1, TSPAN13, CXCL8, PRUNE2, FGF9,
SMTN, MYC, XYLT1, ANK2, CD93, TIMP3, FRY, STK26, STAT6, PDE4DIP, FKBP11, KIF5B, NCAM1, PDGFD, F12, KLHL41, P4HA2, NPTX2, ABCA8, MPPED2, TIPARP, PXN, SPRY1, KANK1, DDIT3,
MAGED1, FNDC3B, NOTCH2NLA, BAG2, SOX11, PROCR, PIEZO2, GBA1LP, PPP2R5E, ITGA7, PDZD2, EIF2AK3, CHRNA1, RBPJ, DCLK1, RUFY3, FGL1, SRPX, PCSK1, GLS, MLLT11, SLC38A1, NPTN, SLC2A6, WASL,
KCNK3, RAMP1, PHLPP1, H2BC12, PRRC2C, USP47, AZGP1, AKAP8, ALAS1, NEMF, PTPRE, PCDH17, CLEC3B, FXYD1, ABCB1, TNNC2, TIE1, PLA2G4C, JMJD1C, KIF1A, ATP8A1, SECISBP2L, PCOLCE2, GYG1, PLCB1,
MAF, SLC75A1, CKM, PER1, CYFIP2, TACC2, TNNI2, LGALS3BP, LYST, LRP4, NAV2, SMPX, SETBP1, CAVIN3, SYNM, LPCAT1, KTN1, ACTC1, PLPP1, PLPP3, ORM1, PTGIS, SERPINA3, ACTN2, ACOT9,
RGCC, SACS, NFATC3, SPINK1, ROCK1, TUBA4A, ZFHX4, NBPF10, SUPV3L1, GOLGA8A, IL1R1, DRAP1, AKR1C1, CXCL14, MSX1, CD63, TSC22D2, CHGB, TRIB3, CD70, KLF7, ITGA5, SUCO, PLXNA2, SWAP70,
SYT1, PEG10, FABP6, AHNAK2, PHYH, DNM1L, CCN3, APMAP, GPC3, SCD5, PLIN2, ARG1, SPOCK1, ANKS1A, SFTPD, KCNS3, TNS1, CASQ2, FGA, BTBD3, FGB, RBPMS, DMPK, DNAJB2, TMEM131,
RET, SLC20A1, GEM, TASOR2, OXA1L, GNG11, MVP, INPP5A, FOXD1, QPCT, CD74, ANKRD10, CYB5A, IL1R2, GAREM1, OS9, ZEB1, CNN1, NKX2-1, TSPAN9, ABAT, STMN2, GPNMB, INPP4B, CLDN5

Decreased expression (250):
CA2, BHLHE41, FGFR3, EIF5A, S100A7, CAMK2N1, TADA2A, DMTF1, CXADR, COL11A1, SRC, GRB7, CDC42, S100A8, CHPT1, RARRES1, IFITM1, CRIP1, NHERF1, RCBTB2, CYBB, EFHD1, KLK10, EIF2S3, DEFB1,
H1-10, CCNE2, LARS1, HNRNPL, ALDH5A1, TCEA1, HACD2, CDKN1B, DHRS11, KLK8, SMCO4, KLK6, PHACTR4, TBL1XR1, GJA1, AK4, MRPS16, MSMO1, AMIGO2, PITX1, GTPBP8, ITM2C, PADI2, ATP6V1A, CSRP3,
RNASE6, NTS, GSTZ1, MDFIC, ADD3, ABCG2, LMNB1, AP1M2, BIRC3, KCNN4, GRAMD2B, C8orf33, TNFAIP2, ESRP1, YWHAZ, SLC35F2, PSPH, TFAP2C, PUF60, RBBP4, H2AZ2, XPO7, TFDP1, PI3, ACP5,
SRSF6, WWC1, ZNF185, MRS2, MAPKAPK5, STOML2, NUDT4, RNF5, ELF3, RBM47, ABHD11, DCXR, GATC, ARNT2, IFRD2, MCUR1, LSM2, IMPDH2, CSGALNACT1, MMP12, FXYD2, ALCAM, TMT1A, FST, SLC22A4,
CORO1C, SEPHS1, PIH1D1, CYBA, COG7, LGALS13, PLK1, GLDC, SNHG32, RAB25, DDAH2, ASH2L, SLC25A46, NR2F6, BIRC2, GLTP, BANK1, FAM162A, CEP57, NUDT21, BLNK, DNAJC15, PRKAR2B, PRPF4, FBP1,
DAXX, TOB1, EIF3I, KLHL27, BBLN, MELK, LRRC15, SSR3, EZR, ABHD10, ST6GALNAC2, NTRK2, CYCS, PEBP1, IL10RB, ZFAND1, MRPS18B, TPM4, ADAT1, NUP37, MEF2C, KLK7, NUSAP1, SET, TOX3,
NPIPB3, TRMT2B, HTRA1, CLDN10, SPON1, CDC20, TMEM38B, FERMT1, COL1A2, GMPR, PLPBP, SLC39A4, TMBIM6, PCK1, NEBL, KAZN, GRAMD1C, PIP5K1B, ATF1, SLC6A14, S100A9, ALDOA, SCGB2A1, COL10A1, SPR,
DCUN1D1, OLR1, HMGA1, MAT2B, PRKACB, NKX3-1, DCTN3, TRIM29, CDCA4, LGALS2, LEFTY1, CUTA, MOB1A, MUC16, STEAP1, PSAP, WFDC1, FANCG, CTNNB1, CSTA, AXL, RNF167, TP53, ALG5, ZNF217,
TMPO, CSTB, CMPK1, NLRP2, TAPBP, BAMBI, KRT17, SUMO3, TAL1, CRYBG1, NDN, KLF5, KRT23, ASF1B, GALNT6, PLBD1, GLUD1, GSTT1, PMEPA1, YAP1, BBOX1, ATP8B1, MDK, CASP2, KYNU,
WT1, INAVA, VTCN1, BST2, LY6E, HLA-DMB, AURKA, IL15, OSBPL11, NCAPG2, RASGRP1, MAL, PXDN, RIPK4, APOBEC3B, NUTF2, DHCR7, PLGRKT, APOC1, DDHD2, GLO1, SMAD6, MCM4, INSIG1, LSM6

Set: RYK
receptor-like tyrosine kinase. The protein encoded by this gene is an atypical member of the family of growth factor receptor protein tyrosine kinases, differing from other members at a number of conserved residues in the activation and nucleotide binding domains. This gene product belongs to a subfamily whose members do not appear to be regulated by phosphorylation in the activation segment. It has been suggested that mediation of biological activity by recruitment of a signaling-competent auxiliary protein may occur through an as yet uncharacterized mechanism. The encoded protein has a leucine-rich extracellular domain with a WIF-type Wnt binding region, a single transmembrane domain, and an intracellular tyrosine kinase domain. This protein is involved in stimulating Wnt signaling pathways such as the regulation of axon pathfinding. Alternative splicing results in multiple transcript variants encoding distinct isoforms. [provided by RefSeq, Feb 2012] (NCBI Entrez Gene Database, 6259)
Link: https://ncbi.nlm.nih.gov/gene/6259
